Organism: Homo sapiens
Source: Enrichr library RNAseq Automatic GEO Signatures Human
Set type: genes differentially expressed between conditions of a GEO RNA-seq study

Up-regulated or higher (250):
A2ML1, ABCA12, AC098826.5, ACOT11, ADGRF1, ADGRF4, AFAP1L2, AIF1L, ALS2CL, ANKRD22, ANKRD30BP2, ANO9, ANXA8, ANXA8L1, AP005901.1, AP1M2, AP1S3, ARAP2, ARHGAP42, ARHGEF3, ARL4C, ARL5B, ARRDC1, ATP10B, ATP2C2,
ATP6V1A, ATP8B1, BACH2, BLCAP, BTBD19, C21orf91, C6orf141, CAMK1G, CCDC91, CD24, CD2AP, CD82, CDC42BPG, CDC50B, CDH1, CDH3, CDRT4, CENATAC, CEP164P1, CH507-9B2.4, CHAC2, CLCA2, CLDN1, CLIP4, CMTR2,
COL17A1, COLEC12, COX19, COX7A1, CSMD3, CST6, CTSV, CXADR, DAPP1, DENND1B, DENND2D, DSC2, DSC3, DSG3, DSP, ECM2, ELFN2, EPN3, EREG, ERMP1, ESR1, ESRP1, EXPH5, F11R, FAM110C,
FAM135A, FAP, FAT2, FLRT3, FRMPD2, FRRS1, FST, GAB1, GABRB3, GALNT3, GASK1B, GDPD3, GJA5, GJB5, GLS, GOLGA7B, GPR160, GPR87, GRAMD2B, GRHL2, GSDMC, GULP1, HES2, HLA-V, HMGA2,
HS3ST1, IL1A, IL1RN, INPP4B, INPP5D, IQANK1, IRF6, ITGA2, ITGB6, ITPRID2, KCNE4, KCNQ3, KLK5, KRT17, KRT6A, LA16C-13E4.3, LAMA3, LAMB3, LIMK2, LPCAT2, LPXN, LRRC1, MAB21L3, MAL2, MALL,
MAMDC4, MAP7, MARVELD2, MAST4, MBNL2, MDFI, MDM2, MIPOL1, MNMIP1, MOB3B, MOGAT3, MPV17L, MPZL2, MT-ND6, MYH16, MYO5B, NABP1, NCCRP1, NCKAP5, NDFIP2, NECTIN4, NEDD9, NFE2L3, NIPAL1, NKX1-2,
NLRP3, NPIPB5, OSTF1, OXR1, P3H2, PAK6, PARP11, PATJ, PCDHA12, PDE5A, PERP, PIP4K2C, PKIB, PKNOX2, PLIN5, PLS1, POF1B, POU2F1, PRKAA2, PRRG4, PRSS22, PSORS1C1, PSTPIP2, PTAFR, PTBP3,
PTGS2, PTK6, PTPN3, PUS7L, QPRT, RAB11FIP4, RASA1, RASEF, RASSF6, RBM18, RNF125, RNF223, RP1, RP11-1070B7.3, RP11-313J2.1, RP11-460N11.2, RP11-611O2.3, RP11-815J4.6, RYR2, SAA2, SACK1B, SAMD9, SCAI, SDCBP2, SEMA3A,
SERINC2, SERPINB13, SH3BGRL2, SH3RF2, SIGLEC11, SLC44A5, SLC4A7, SORL1, SRGAP3, ST6GALNAC5, STK3, STON2, STYK1, SYT16, SYTL5, TAB3, TACSTD2, TC2N, TEX9, TLCD4, TMEM170A, TMEM182, TMEM184A, TMEM40, TMPRSS11E,
TMPRSS13, TMPRSS4, TNFRSF21, TP63, TRIM22, TRIM29, TRPV3, TRUB1, TSPAN1, UBE2F-SCLY, UGT1A6, UNC13D, WNT7A, WNT7B, WNT9A, XDH, ZBTB6, ZNF100, ZNF165, ZNF429, ZNF431, ZNF525, ZNF587B, ZNF732, ZNG1C

Down-regulated or lower (249):
ABCA6, ABCA8, ABLIM2, AC009065.1, AC013264.1, AC243687.1, ADCY9, ADORA1, AIP, AKAP12, AKR1B1, AKR7A2, ALDH7A1, ANAPC11, ANXA6, AP2M1, AR, ARL2, ARRDC2, ATP5MC2, ATP8B3, ATRAID, B4GAT1, B9D2, BAD,
BCL7C, BDNF, BIN1, BLMH, BRSK2, CAMK1, CAVIN2, CAVIN3, CCDC80, CCN2, CD320, CD70, CD99L2, CDK2AP2, CERK, CFH, CHST2, CITED2, CMKLR1, COL8A1, COMMD3-BMI1, COPE, CSF1, CTSA, CTSB,
CUL4B, CUTA, CYP1B1, CYP26B1, DALRD3, DCN, DDAH2, DENND5A, DENND5B, DGCR6L, DOCK11, DUSP23, EBF1, EEF1A1P5, EFEMP1, EHMT2, EIF3F, EML1, EMP3, ENO2, ENPP2, ERCC2, ERGIC1, ETHE1, FAM171A2,
FAM20C, FBN1, FBN2, FERMT2, FIBP, FKBP10, FLNA, FLOT1, FLVCR2, FLYWCH2, FN1, FOXD1, FOXO1, FSTL1, FTL, FZD2, G6PD, GABRQ, GADD45B, GALK1, GAS1, GLUL, GNG11, GPAA1, GPR161,
GPS2, GS1-114I9.3, GTF2IP4, HACL2, HAS2, HEG1, HIPK2, HNRNPA1L3, HOXA5, IFI6, IFT172, IGFBP4, IGFBP6, IGFBP7, IRX3, ISOC2, ISY1-RAB43, ITGA5, JOSD2, KANK2, KCTD14, LAMTOR1, LGALS1, LIFR, LIX1L,
LOXL2, LTBP1, LY6K, MAGED2, MAOA, MAOB, MARCKS, MIF, MSRB3, MT1E, MT1X, MT2A, MXD4, MYL6B, MYL9, NAV2, NDUFB10, NELFCD, NFKBIA, NICOL1, NNMT, NOL3, NPR3, NRP1, NT5DC2,
P3H1, PCDH7, PCDH9, PDE4B, PEDS1-UBE2V1, PEMT, PFAS, PHC2, PHF21B, PID1, PIGT, PIK3R1, PIMREG, PLA2G15, PLEKHG4, PLEKHO1, POSTN, PPOX, PPP2R5D, PPP5C, PRKAR2B, PRR16, PRR5L, PTGFR, PTX3,
RAB34, RGL1, RGS2, RNF130, RNH1, RP11-603J24.9, RPL41P2, RPS15, RPS28, RRAS, RTN1, RUNX2, S1PR3, SCARA3, SDC3, SERPINH1, SH3RF3, SHC3, SHISAL1, SHROOM1, SIPA1L2, SIX2, SLC7A2, SMARCA1, SMOX,
SRGN, SULF1, SULT1E1, SVEP1, SYDE1, SYNPO, TADA3, TAGLN, TAGLN2, TBC1D25, TBC1D3, TBCB, TCAF1P1, TGFBI, TIMP1, TLN1, TMEM109, TMEM160, TMEM179B, TMEM44, TMTC1, TNFRSF1A, TNS2, TOX2, TSPAN4,
TSPAN9, TTPAL, TUBA1A, TUBB3, TWIST1, TWIST2, TYMS, UBB, UBL7, VCAN, VIM, VKORC1, WDR54, WNT5A, YIF1B, ZCCHC24, ZEB1, ZEB2, ZFP91-CNTF, ZFPL1, ZG16B, ZNF358, ZNF428, ZNF689

Gene set: Runx Transciption Factor Mediated GSE141503 1
Study: GSE141503
